# Time-Dependent Programming Ncor2 Rnaseq Tk GSE96715 1

Organism: Homo sapiens
Source: Enrichr library RNAseq Automatic GEO Signatures Human
Set type: genes differentially expressed between conditions of a GEO RNA-seq study

Up-regulated or higher (250):
RAB7A, HMOX2, JADE1, DPP9, ARHGAP22, SPTAN1, TOP1, NFIL3, SLA, EMB, CCNH, ITPRIPL2, VOPP1, CD200R1, ITPRIPL1, PIK3R1, GSTT1, SYT17, ARHGAP12, ABI2, LY75-CD302, SPINT1, MEX3C, SOCS1, MREG,
UBE2Z, CD1A, GOLGA8A, MEAF6, CABIN1, RNF19A, SULF2, RAP1GDS1, EXOC5, TTC9C, GLS, G3BP2, BACE1, IARS2, SIGLEC10, ZNF768, XPNPEP1, PPP1R16A, GTF2A2, EPB41L2, BATF3, PTPRA, MRC2, EHD4, RRP1B,
ATG9A, SRPK2, NUDT16L2P, SLC25A29, ITGB1, CSNK2B, GSE1, WDFY4, SLC26A6, DOP1B, ADAM15, CD226, NAA25, RAMP1, DTNA, DAG1, AKIRIN1, LIMS1, HOMER2, ATXN1, LPCAT4, SLX4, APBB1IP, CD1E, RP5-862P8.2,
BCAR3, SUCNR1, RAB11FIP4, PALLD, PRAG1, CD276, TRPV2, RFTN1, DNPEP, BLOC1S6, PICALM, CCL17, C14orf119, GPX4, ARL6IP1, CSRNP2, ECPAS, SEMA3C, GRK3, EVL, PCM1, CTNNAL1, LRRFIP1, PRKD3, FURIN,
ICMT, WFS1, CERK, SYNGR2, ZNF366, PTPRE, TIAM1, TPM4, MCUR1, TTC3, KTN1, PPM1M, PPM1L, STAT6, NAGPA, PFKP, CTNS, DOCK7, NET1, CREBL2, SCIMP, STIM2, IRF4, VIM, LY75,
TAX1BP1, RABEP1, BMI1, ARHGAP10, RETREG2, RASA1, H6PD, ZDHHC18, CDKN1A, ZC3HAV1, CIAO2A, MDH1, ST13, ADAM19, RYBP, SDC2, PTPN7, AUH, TBL1XR1, ACAA2, SHB, EEA1, TRAFD1, TTC7B, FCHO1,
PPFIBP1, ARL4C, PPP1R3B, ACOT7, CRYZ, PTPRO, ST7, UBAP2L, COPS7B, VCL, ANKMY2, CD274, ACSL3, GFOD1, SPINT2, HYCC1, SPAG5, ANXA1, RASGRP3, JAG1, REEP5, PSEN2, FCER2, ARHGAP21, SOX4,
FABP5, MYLIP, TREM2, NCAPH, SLC37A3, GNB4, MYO18A, PHETA1, TRAF5, PURB, FARP2, DLST, LIPA, PHF13, A2M, ZNFX1, PRCP, UBL3, PPP1R7, CXCR2P1, TMEM70, NHLRC3, HDAC2, SUFU, DSTN,
CUL1, SEPTIN11, AKAP5, MAOA, CDC42BPB, APOL2, YIPF4, H2AC6, RAP1A, MFSD12, FZD2, RUFY3, STARD7, CCNG2, DAAM1, PKD2, ASAP1, GIT1, MMS19, ALOX15, RHPN1, SHPK, DOCK1, ARV1, OSBPL9,
SSR3, ERI1, HSPH1, CCL22, ACSF2, CD1B, SNX8, BLTP2, CD209, CACYBP, BCL7A, DENND1B, CCDC6, DIPK1A, NETO2, LPP, SLC9D1, USO1, FRMD4A, MAT2B, C6orf62, AGFG2, WDR41, BCKDK, FNIP2

Down-regulated or lower (250):
ABITRAM, ACRBP, ADAM28, ADAMTS10, ADGRA2, ADGRD1, ADGRE1, ADGRE3, ADRB2, AGTRAP, ALK, ANKRD22, ARHGAP24, ARHGAP27, ARID3B, ASGR1, ASRGL1, AZI2, AZU1, B4GALNT2, BANK1, BIN2, BST1, C19orf47, C5AR2,
CA13, CA5B, CACNA2D3, CCDC149, CCDC88C, CD101, CD14, CD2, CD244, CD300E, CD300LF, CD37, CD48, CDKN2D, CEACAM4, CEBPE, CHIC1, CHML, CHRND, CLEC12A, CLEC12B, CLEC1B, CLEC4D, CLEC4E, CLTCL1,
CPED1, CSF3R, CSGALNACT1, CX3CR1, CXCL10, CXCL2, CXCL3, DENND3, DGKD, DLEU7, DOK3, DUSP10, DUSP6, EAF2, EDEM2, ELP1, EPHB2, FAAH, FAM157A, FANCI, FBN2, FBXL5, FCAR, FCGR1A, FCGR1BP,
FCGR1CP, FCN1, FLOT1, FMO5, FOLR3, FPR1, FRY, FYCO1, GALNT3, GAPT, GBGT1, GCA, GCH1, GCNT2, GIMAP1, GIMAP7, GLT1D1, GLULP5, GPR162, GPR65, GPR84, GPRC5B, GRAMD1B, HACD4, HAL,
HDAC4, HERC6, HGF, HMGB2, HPSE, IFI35, IFI44L, IFIT1, IFIT2, IFIT3, IGFBP7, IPO8, IRAK3, KCNA3, KCNE3, KCNMA1, KMO, KNL1, KSR1, LCLAT1, LDLRAD3, LGALS12, LIMK2, LMNB1, LOXHD1,
LPAR1, LST1, LTA4H, LTB, LY86, LYZ, MACROH2A1, MAPK14, MAPK3, ME1, MEFV, MGAM, MLC1, MPP7, MPZL2, MSRB2, MX1, MX2, MYD88, NCF4, NEXN, NFKBIZ, NHS, NHSL2, NID1,
NLRP1, NLRP12, NOD2, NOTCH2NLA, NREP, NRIP1, NUMB, OAS2, OAS3, OASL, OLFM1, OR52K3P, P2RY13, P2RY2, PCTP, PID1, PIM1, PLAC8, PLB1, PLSCR1, POLR1G, POU2F2, PRKCE, PRMT2IP, PROCR,
PRRC1, RAB27A, RAB37, RALGAPA2, RASAL3, RASGRP2, RBMS1P1, RBP1, RBP7, RFLNB, RHOU, RIPOR2, RNASE2, RNF175, RP11-153M7.3, RP13-726E6.2, RP5-966M1.6, RPL7AP64, RSAD2, S100A8, S100A9, SAR1A, SEC22B, SELL, SEMA4B,
SEMA6B, SERPINB8, SERPINB9, SERPING1, SGMS2, SH3BP5, SIGLEC11, SIRPB2, SLC11A1, SLC15A2, SLC18B1, SLC22A15, SLC25A37, SLC46A1, SLC9A7P1, SLITRK4, SNTB1, SPNS3, SRGAP3, SSPOP, STAC, STAC3, STAP1, STEAP4, STIMATE-MUSTN1,
STING1, STK32B, SVIL, TESC, TLR2, TLR7, TMEM150B, TMEM170B, TMTC2, TNFSF10, TNNT1, TOX, TRPM2, TTLL4, UBE2D1, VILL, VNN1, VNN2, VSIG4, WASF1, WDR17, WDR91, WLS, ZDHHC14, ZNF300

Study: GSE96715
